# A549 CUDC-101 1ΜM 24H

Organism: Homo sapiens
Source: Enrichr library Sciplex Drug Perturbation Signatures 2025
Set type: genes differentially expressed after treatment with a drug or compound
Resource: https://jaspar.elixir.no/

Up-regulated or higher (500):
LIMS1 RNF217 EIF4G1 ATP1B1 CNTN1 SLC22A23 FUS DNM3 VDAC2 PDCD7 PTMS TUBA1C CD46 ZNF451 CD44 RPS24 RPL37A SRPK2 CSNK2A2 ELF3 PPP3CA GATAD2B CAPZB NRCAM FAT1
SMG1 SETBP1 XRN2 TRAPPC10 CRIM1 ATXN7L3 VPS54 HUWE1 VPS72 CCDC80 CTSA SLC7A5 LHFPL2 THSD7A GSK3B PDE4B PDIA6 AKR1B10 S100A6 YWHAZ ABTB3 ALCAM ZFAND5 MYO1B PDZD8
PMEPA1 ZMIZ1 SNX14 TKT CD81 TMEM97 JUP MCM3AP HDAC4 MRRF SMC1A BFAR MRC2 ZNF236 MEIS2 PTMA CORO1C ZFHX4 ABCC2 CADM2 PLCB1 TUBG1 B4GALT1 RTN3 DAZAP1
AKR1C3 TRIP12 RPS6KC1 ADI1 PCYOX1 PLPP3 ZDHHC2 BCL2L1 WDHD1 HOMER2 KRT8 PTK2B AREG FADS2 ARFIP2 FUCA2 DCDC2 RBL1 DST UBE2R2 LMAN2 AFG2A TMEM106B EIF3H GSR
WDR4 RAD23B DYNC1LI2 RPTOR SSNA1 MYOF POTEF GNE USP48 ZFP36L2 GOLM1 TBC1D5 PAQR5 FAM168A ACLY USP9Y MDN1 HNRNPH1 PSENEN PLPP2 SCGB2B2 LYST MAPK1IP1L HEATR5B GFOD1
RPP38 YTHDF3 STAT3 TMEM135 ELP4 RANBP2 ANAPC11 KIF1B SLIT3 BECN1 ATP2B1 DNA2 ASAH1 EPC1 RAB35 PPFIA1 ARHGAP11B WWTR1 PRDX1 HCFC1 CCT6A PRMT1 ZNF644 LPP PON3
NFIB UACA ANKRD17 ZBTB20 KDELR2 TUFM PPP1CB PFKFB3 MUSK UGDH MGST3 AKR1B1 UTRN MLEC TRIML2 DZIP3 SRGAP1 OPN3 MAPKBP1 RSRC1 ZNF609 POLR2L TLR6 PSME4 NONO
AGO4 SMG6 DNM1 TLE1 HSPBP1 CPNE4 TM4SF1 RPRD2 NHLRC2 NDUFS8 HIF1A PPIB EPHX1 NCOA7 VEZT DOCK5 PRKD2 DHCR24 ZNF780B DAG1 KTN1 WASF2 PTBP3 NQO1 CADM1
HMGCS1 SORT1 TENM3 ROBO1 TGFBR1 BAG1 RBCK1 ABTB2 TSKU EXOC4 DSPP MAP2K5 BOD1L1 MLH1 POLR2B OSBPL10 FKBP10 COL5A2 FRMD5 ANXA1 CARMIL1 YWHAB TLE5 SRGN TXNRD1
PDLIM1 RERE MLYCD HNRNPD METTL2B ZC3H3 MCM6 LRP8 ACACB RAD51B PLA2R1 PIGL AOPEP LNX1 ZFP36L1 ZCCHC2 CNNM1 KIAA0753 CSDE1 PTPRK MPDU1 ANKIB1 ARF4 HELLS SKAP2
AQR GCLC BLTP2 RFC3 ERCC1 TEAD1 OSGIN2 CUEDC1 LNPEP GTF3C1 KRT18 PLSCR1 GLIS3 RTN2 DSTN NEDD4 GHDC MTUS1 HELZ APIP RFX3 BRD3 TPM4 TOB1 CALR
LMO7 SMC6 CSTPP1 AKR1C2 YIPF5 ABCC1 TIMP2 SERPINA2 LSG1 MAP1B ADAM17 NUDT19 UCHL1 ZC3H13 SLAIN2 GALNT10 MYCBP2 ERC2 AP4S1 SDC1 PTPN14 LRRC37A2 DDX5 UBL4A GLG1
NRDE2 APP MRPL42 BUD23 SPINT2 MPG ABCC5 RNF213 BMPR1B EGLN1 TNS4 ZFHX3 EYA4 SMC3 MAML3 CTPS2 DCP1A FLNA ARL4C PDSS2 EVL GLS2 KCMF1 NIPBL TGOLN2
SLC22A3 GNL3 MGST1 ZBTB44 FAM50A TCF7L2 ITCH CCND3 CANX HSDL2 PCDH9 DOCK10 PICALM EIF4E NR6A1 MRTFA MARCHF6 GPC6 TBC1D1 BMP6 EDN1 UBTF AKR1C1 PRRC2B ZNF251
AHNAK2 PSMD14 NUCB2 CLSTN1 YIPF4 DKK1 CRTAP SFXN1 ZDHHC21 HNRNPLL TSPAN3 EEA1 KATNBL1 SLC7A11 MAPKAP1 SEPTIN9 PPP1R12A TMEM267 TCF12 SRSF4 ZMYND8 DNM1L KPNA1 FDPS SYNJ2
CACNA2D1 SPECC1 PDS5A COL4A4 USP8 BSG RNPEP EDEM2 MKLN1 ZNF217 HECTD1 STIL FBN2 SMARCC1 BRIP1 VPS13A ZNF106 SLC35F3 PLCXD3 TACC2 CXXC1 IRS1 PHTF1 DNAH14 NLN
GTF2E2 CAVIN1 SUPT3H RPS8 EFTUD2 CELF1 TNS3 BTG1 PCDHB11 ZNF618 INPP4B CAMKMT ANKRD30BL PRDM10 PIR ATG5 CASK ANAPC10 HSPA8 GDE1 MGLL MAPK14 BAZ2B ST8SIA4 MANBA
HIVEP1 WWP1 KLHL5 CCDC14 HERC4 CERT1 TMCC1 DPYSL2 HOOK3 LEMD3 UBB TRAM1 NFATC2 CLIP4 SUPT5H MAML2 FIGN DAD1 SLF2 KDM5B EEF1A2 NSMCE2 MTHFD2L ALDH1A1 UBE2H
EIF3B R3HDM2 ADAM9 DEAF1 PRSS23 LIF PARD3B CFDP1 LDLR LARP1 ZNF367 MICU1 LMNA EXOC6B PKM HNRNPU ITGA3 NBEA NAMPT EXOC6 SHOC2 PLS3 ARHGAP18 KANK1 WASL
ROCK2 S100A10 ATXN2 TRAK1 SERPINE1 SYT1 INTS3 MTPN DDB1 RAB33B SPIRE1 DEK RARRES1 PACSIN2 HACD3 RNF38 HERC2 MYEOV DDX17 CCAR1 ADD1 UBASH3B CLDN2 COA1 PON2

Down-regulated or lower (499):
TRAF3, SNRNP70, HM13, HSPD1, TSPAN14, PLPP1, ABCC4, CYRIB, SF3B1, PTK2, AVL9, FOXP1, NPAS2, SETDB1, ETNK1, FNDC3A, TSC2, FSTL4, RPS5, COL26A1, ARL15, RAB6A, DENND4C, DHDDS, EFNA5,
CYB5B, POLR1A, IPO9, SEPTIN7, ZFR, SMAD2, RNF19A, WDR26, KCTD20, ST6GAL2, PHLPP1, ADGRA3, MZT2A, ATXN3, SYNCRIP, RRM2, PCDHB16, SLCO3A1, PPHLN1, RPS6KA3, RAI1, RBBP8, LPGAT1, DIAPH1, BRAF,
MYO1E, HEATR1, PRKCSH, RBFOX3, CPLANE1, DIP2C, RFX7, ANP32A, THOC2, RHOBTB1, CLIP1, RBM23, CALD1, CHD4, PTGR1, EIF5AL1, EVA1C, RAP1B, LONP2, RBPMS, MUC5AC, KPNB1, N4BP2L2, EML4, VWA8,
SMAP1, GAPDH, SPATS2L, VCAN, PLIN4, PSEN1, GOSR1, UTP20, USP3, CNTNAP3, MCM7, PTGES3, ASAP1, GNAQ, G3BP2, PABPC1, USP7, TRAPPC9, PLA2G4A, ACTG1, ZC3HAV1, REV1, SINHCAF, SREBF1, PSMD8,
EVI5, CENPF, GTF2IRD1, CLINT1, EDARADD, CLMN, ACTR2, LDHB, ARID1B, EAPP, SLC12A2, METTL16, ATL2, NFATC3, URI1, THSD4, DENND1A, ATRN, CCND1, AAGAB, IGFBP3, PSIP1, HECTD4, PUM2, PROCR,
LGR4, NCOA1, VSIG10, PBX1, SENP6, PARD3, TPT1, DOCK9, XPO6, SLC35F5, CLNS1A, FOXK1, ETV4, NFAT5, SEMA3C, SSH2, FANCA, NDUFB2, SMAD3, RPL29, BAZ1B, JMJD1C, RABEP1, RPS19, DDX56,
HNRNPC, TAOK1, GPATCH8, ACOX1, CHD1, HS2ST1, TAF2, SLC41A2, MON2, ADAM10, ZNF652, USP34, SPAG9, PDE4D, ARFGEF2, VKORC1L1, ATAD2B, CCDC12, GFPT1, FILIP1, GPHN, EEF1D, FMNL2, PPP1R10, SNX6,
ATE1, NUCKS1, PPP6R2, IQCB1, RPL23, CCNYL1, COP1, MYO18A, GPCPD1, CACNA1D, PPP4R3A, SCARB1, TTLL6, CCDC91, TOM1L1, LYPLA1, STIM1, NEO1, PRR11, TLK2, SLC1A5, KCNT2, SLC3A2, ASPM, ACTN1,
ODR4, KLHL24, RILPL1, NUFIP2, OGDH, RBM41, WDR20, CAPRIN1, WWP2, YY1, XPO1, SUCLG2, LRRFIP1, PARN, TNFRSF10B, HSPA9, PROC, LRP10, TTC28, AURKAIP1, FHIT, DENND5A, TBC1D8, SUPT16H, CNOT10,
ZNF33A, EIF3K, CRK, TBCA, PCBP2, MAP2K4, FARP2, RBM39, DNM2, PTEN, ILKAP, KDM3B, AP2S1, ZNRF3, CCT2, DIS3L, PCMTD1, IREB2, PATJ, PLAUR, LGALS3BP, PUM3, DNAJC7, CREBBP, FBXO17,
RPL4, DSCAML1, RAB10, MLLT10, FNDC3B, REEP3, ZFAND6, NIPSNAP1, AKAP12, CA12, DLGAP3, TMEM245, DDX6, ARIH1, NFE2L2, PDGFD, ELMO1, PCSK5, ANKRD52, SH3D19, ARHGEF28, RPL27A, DGKD, CNNM2, DDX46,
UBA2, CHORDC1, P4HA1, CHD8, SLC36A4, RCOR1, ALDH3A1, TRIM33, ELF2, ABCC3, KRT81, SIPA1L3, TMOD3, RAB2A, SH3PXD2A, DNASE1, GAPVD1, MAP4, PRPF8, RNF111, ACBD6, BICC1, ANKRD27, DHRS3, RPL23A,
ALDH2, FAM193A, ETFA, HNRNPUL1, LAMC1, BAIAP2L1, MUC5B, ROCK1, CFH, TSLIG1, KLHL22, FLOT1, SHTN1, RPLP0, ALDH3A2, MKI67, FOCAD, ATG7, NCOA6, MLXIP, LIMCH1, RIN2, GMDS, ATRX, ABHD2,
RCC1, RASSF3, LUC7L, PRELID1, PIP5K1A, AK1, RAB11FIP3, NCKAP1, GOLPH3L, RSF1, RPS16, ZNFX1, RORA, TFPI, RPS6, NUP98, RBM6, GPRC5A, TPX2, TMEM51, PDE7A, ASAP2, FCHSD2, FAM107B, FAM168B,
RPS13, WSB1, SLC2A3, ASXL1, GPX2, RPS11, ZSWIM7, PSMD5, ERC1, RNF145, NCOA3, RAB11FIP1, NCOR1, ASCC1, HSPB1, PLEC, PLD3, GALK2, SCMH1, MTFMT, EARS2, AGR2, GNPDA1, LRMDA, TBL1XR1,
CSGALNACT1, IPO7, PDE10A, NBEAL1, NIN, COBLL1, IQGAP1, BRWD1, PRKCA, FTH1, CTSD, PAPOLA, UBE2G1, SSH1, GGNBP2, POGZ, ANAPC5, PITPNA, TBC1D32, LRRFIP2, ICE2, DCAKD, ODF2, PHGDH, PHC3,
MLPH, PHIP, LGALS8, SPATS2, MBNL1, FN1, GALNT15, FBXW7, OXSR1, PDPR, EPS8, MORF4L1, EIF4G3, AGPAT5, ARF1, PRNP, AUTS2, IQGAP2, TM4SF4, EDF1, BRD4, PDLIM5, UBR5, LRP1B, ATP9B,
GRAMD1B, THRB, ASH1L, CNTNAP3B, SHANK2, TBCE, MPHOSPH9, FLVCR1, SEC61A1, SEC31A, RPL13A, NUMB, TFCP2, TANC2, TXN2, SEPTIN6, KYNU, MED13L, AKAP10, RAB18, SMC4, SKP1, FAU, OGA, DENND5B,
FTL, WWOX, CASD1, PSMB7, DCAF7, GMPS, ITGB5, TATDN1, MYO5C, UIMC1, ITGA2, DENND4A, DAPK1, RALGAPA2, ARHGEF11, FBXO46, LTBP1, PAK4, COBL, KANSL1, FA2H, ARHGAP5, RASAL2, SMIM14, IMMT,
ZNF518A, TNRC6B, CCT4, ARHGAP26, MTCL2, AKAP13, IRS2, XRN1, RPLP1, MAP3K20, GARRE1, PSME3IP1, NFIA, RPSA, LARGE1, AP1G1, EHBP1, YAP1, RGS17, MDM2, ACBD3, RNASE1, USP9X, ZCCHC7
